Set: Fluocinolone Acetonide-2.5 mg/kg in Corn Oil-Rat-Kidney-1d
Species: Rattus norvegicus
Database: Enrichr library DrugMatrix
Set type: genes differentially expressed in rat or human cells and tissues after a compound
Resource: https://ntp.niehs.nih.gov/drugmatrix/

Up-regulated or higher (316):
Abcb10, Abhd17c, Acadvl, Acox1, Acp2, Acss2, Acta2, Adh1c, Adhfe1, Adss2, Afg3l2, Auh, Ahcy, Aifm1, Ak4, Akr7a3, Alb, Aldh3a2, Ammecr1l, Ankrd13c, Apcs, Apoa1, Arid2, As3mt, Atp1b1,
Atp5f1a, Atp5f1c, Atp5mc1, Atp5pb, Atp6ap2, Atp6v0b, Atp6v1a, Atp6v1f, Atp6v1h, Bag1, Bag3, Bpnt1, Bzw1, C13h1orf116, C1qbp, Calb1, Cavin1, Ccn2, Cd63, Cdc50a, Cdkn1c, Cdo1, Chchd3, Chchd4, Chdh,
Chmp5, Chpt1, Ciapin1, Cib1, Cipc, Cisd1, Cisd3, Clp1, Clpx, Clta, Cmtr1, Col4a5, Commd8, Comt, Cox5a, Cp, Creg1, Cryab, Cryz, Cstb, Cth, Ctsf, Ctsh, Cul3, Cxcl10,
Cyb5a, Cycs, Dcn, Ddc, Defb1, Degs1, Depp1, Dgat2, Dgkg, Diaph1, Dlat, Dnttip2, Dpp4, Dpp7, Dstn, Egln1, Eif2s2, Eif4g2, Eif5, Enpep, Enpp3, Epcam, Esd, Etf1, Etnk1,
Fam120a, Fam20c, Fbl, Fbp1, Fh, Fkbp5, Ftcd, Fth1, G3bp2, G6pc1, Gabarap, Gal, Galnt2, Gamt, Gars1, Gbe1, Gclm, Ggh, Gldc, Glul, Gnmt, Gpx3, Gspt1, Gsta2, Gstm1, Gsta3,
Hacl1, Hdac6, Hibadh, Hif1a, Hk1, Hnrnpk, Hp, Hprt1, Hspa4, Hspe1, Id2, Id4, Idh3a, Ifit2, Ifit3, Igfbp3, Immt, Ipmk, Irf2bpl, Irf7, Irf9, Itgav, Itgb1, Itprid2, Kank1,
Kat2b, Klf9, Klk1b3, Pnp, Lamp1, Ldha, Ldhal1, Ldhb, Lmbrd1, LOC103690178, LOC120101643, LOC679725, LOC690109, Lypla2, Mdh1, Mdh2, Mfge8, Mfn1, Mfn2, Mgp, Mif, Mrfap1, Mrpl15, Mrps31, Mrps35,
Mrps7, Mtarc2, Ndfip1, Ndrg1, Ndufa10l1, Ndufa3, Ndufa5, Ndufb11, Ndufb7, Ndufb8, Ndufs2, Ndufs7, Nifk, Nlrp6, Nme2, Nr1h3, Nudt4, Oas1k, Oasl, Pacc1, Pah, Paics, Pbld1, Pcbp1, Pck1,
Pfdn2, Pgam1, Pgk1, Phb2, Plekhb2, Plod2, Plpbp, Pnpla2, Ppp1cb, Ppp2cb, Prelid1, Prodh1, Psat1, Psma6, Ptgds, Ptpn11, Pts, Pxmp2, Pyroxd2, Rab11a, Rab11b, Rab11fip5, Rab17, Rab5if, Rad23b,
Ranbp9, Rarres2, Rfk, RGD1309362, RGD1561181, RGD1565889, Rnase4, Rnpep, Rpl23, Rpl6, Rps10, Rps11, Rps17, Rps20, Rps3a, Rps6kl1, Rps8, Rraga, Rsad2, Rtl8a, Samd9, Sdcbp, Sdhb, Sdhd, Secisbp2l,
Selenop, Sephs1, Sephs2, Serp1, Serpina3c, Slc16a1, Slc25a25, Slc25a3, Slc25a30, Slc2a2, Slc2a5, Slc30a9, Slc37a4, Slc38a2, Slc38a3, Slc4a4, Slc6a12, Snx2, Snx5, Sostdc1, Spp1, Spsb1, Stard10, Stat2, Stat3,
Sts, Stx7, Sub1, Suclg1, Sulf2, Sult1a1, Sypl1, Tdrd7, Tgoln2, Thap4, Timm10, Tmed2, Tmem252, Tmem50b, Tns1, Tpt1, Trak1, Tsc22d3, Tsen34, Tspan3, Txndc12, Txnip, Ubqln1, Ugp2, Upb1,
Uqcrc2, Uqcrh, Use1, Usp18, Vdac2, Vdac3, Vegfa, Vmp1, Wdfy1, Wdr1, Wdr12, Wls, Wsb2, Ybx3, Zfx

Down-regulated or lower (284):
Aadat Abca2 Abhd14a Abhd14b Acaa2 Acadl Acads Acsm2 Acy1 Adi1 Adora3 Agxt2 Ak3 Akr1a1 Alad Amacr Anapc2 Anpep Anxa5 Ap2m1 Apoe Araf Arap1 Arf4 Arf5
Atp5mc2 Atp5mc3 Atp6v1c1 Atrnl1 Babam2 Banf1 Bkgd Bri3 Bsg C18h18orf32 C5h1orf210 Calm3 Calml4 Camk1 Camk2n1 Cbx6 Cd74 Cdc42 Cdk1 Cela1 Ces1c Cib2 Clcn1 Cltrn Cndp1
Cnpy3 Col4a1 Col6a3 Copb2 Copg1 Coprs Cops4 Copz1 Cox19 Cox7a2l Cpq Crtap Crym Csde1 Ctdsp1 Cwc27 Cx3cl1 Cxcl12 Cxcl16 Dao Dcxr Dio1 Dmgdh Dnpep Dph3
Dram2 Dusp11 Dusp2 Dusp7 Eef2 Egf Ehd1 Eif4e2 Emc3 Entpd4 Ephx1 Erp29 Espn Fads1 Fahd1 Fbln5 Fibp Flna Fmo1 Fn3k Folr1 Fxyd2 Gadd45a Galnt11 Gatm
Glb1 Glmp Gnb1 Gng13 Gpm6a Grhpr Gstp1 Gstt3 Gucy1b2 H1f0 Haao Hadh Hand1 Hao2 HIST1H4B Hmga2 Hmgn1 Hnmt Hoga1 Hpn Hsbp1 Hsd11b2 Iah1 Ibsp Igfbp2
Igsf11 Il33 Ing4 Inmt Isyna1 Kcna2 Kdelr1 Khk Kiaa1191 Kifc1 Klc1 Kmo Kmt2b Kmt5a Krt7 Lage3 Lars1 Lig1 LOC100125365 LOC120102456 LOC302085 LOC685548 Lrp2 Lrpap1 Ltbp4
Lyplal1 Lyz2 Maf1 Maged2 Marcks Mbd3 Med25 Mesd Mgll Mpc1 Mrpl16 Mrpl28 Mrps24 Mrps25 Msrb1 Mtmr11 Mvd Myh9 Ndufb10 Nedd4 Nedd8 Nid2 Nit2 Nlgn2 Npc2
Nptxr Nr2f6 Nrep Nubp1 Nudt16l1 Osbpl9 P4hb Pabir1 Palm2akap2 Papss1 Pcolce Pecr Pfdn1 Pfdn5 Pgrmc1 Pitpnb Pkig Plbd2 Plcg1 Pllp Polr2f Popdc2 Ppp1ca Ppp1cc Prc1
Prdx2 Prkra Prlr Prodh2 Prph Prpsap2 Psmb3 Psmc2 Psph Pxmp4 Rab29 Rack1 Rbbp7 Rbp1 Retsat RGD1563521 Rhoc Rnaset2 Rnf5 Rpl10a Rpl12 Rpl39 Rps15 Rps19 Rps6
Rpsa Rreb1 RT1-Da Rufy3 S100a16 S100a4 Scnm1 Scoc Septin4 Serf2 Sert1 Sft2d1 Sft2d2 Slc17a5 Slc19a1 Slc22a1 Slc22a12 Slc22a18 Slc22a2 Slc39a8 Slc3a1 Slc7a12 Slco1a8 Smad5 Snx3
Sod1 Sparc Spats2 Spp2 Srsf5 Tacr1 Tarbp2 Tbca Tfam Tff3 Tfrc Tgm2 Thnsl2 Thrap3 Tln1 Tmem176a Tmem205 Tmem256 Tmlhe Tpcn1 Trappc1 Trim35 Tuba1b Tubb4b Tubb5
Tyrobp Umod Usp5 Vps25 Vps29 Wbp2 Yipf1 Zeb1 Zfp219
